# BRD-A54769817

Organism: Homo sapiens
Source: Harmonizome dataset LINCS L1000 CMAP Chemical Perturbation Consensus Signatures
Set type: small molecule perturbation
Association: gene-small molecule associations by differential expression of gene following small molecule perturbation
Measurement: gene expression by L1000 assay

Increased expression (206):
UTP14A, RPIA, LZTFL1, FPGS, ALAS2, SULT1A1, ATG4B, SFXN3, AHSP, PRMT7, SULT1A2, POGLUT2, BACE2, GCFC2, TSSC4, CERT1, NIP7, GPATCH1, CERK, INTS15, CRY1, GTPBP8, BRD9, SPRING1, GZMM,
RHOB, LILRP2, SGF29, BIRC5, EIF4A1, CPPED1, CLASRP, NR1I2, ARPC5L, SPHK1, MTMR12, BPGM, MAPK8IP3, SETMAR, SRSF6, SNCA, CD247, NUBP2, NCAM1, LSM14A, BCL7A, NUP88, SLC4A1, EIF3B, SLIT1,
CXCL8, PAK1IP1, CCDC15, HBD, DUSP13B, GPC3, MTF2, MTPAP, ZNF148, SCO2, MXRA7, NKAPD1, XPA, DEXI, RAB31, SAMD4A, MCUR1, EPB42, GRAP2, CD2BP2, IL32, PCGF2, MED27, RAB35, DDIT3,
TMEM106C, APOBEC1, ASIP, HBQ1, HCCS, ATG101, NELFB, GRWD1, DPM2, ABHD14A, DNTTIP2, TPD52L2, C12orf43, ACTR5, MLX, CDX2, ING3, GRTP1, LYRM4, IL7R, SRRD, RALGDS, PTPN21, RLIG1, GPR35,
UTP20, PUS7L, MTMR10, KRT38, CLDN4, CDK10, SLC66A2, ASGR2, CXCL3, GNA12, ZNF668, SNX6, CD1D, TIMM22, SLC52A2, GPD1, ASB6, S100A12, BCL2L1, STUB1, ERAL1, GALNT1, YTHDF1, SDHAF1, SRPRB,
MYF6, WRAP53, CFP, ADAM22, TAOK2, EIF3G, VSX1, TOE1, NDUFS6, CEP290, ZNF202, STX2, SCARB2, PRPF4, RAB6B, CD3D, ATP1A3, CD3E, NSMF, SHQ1, BTBD1, DBH, EFHD2, H2AX, TSPAN5,
H1-0, ATF7, RPH3AL, SSX3, GNG4, PLA2G2E, WSCD1, ZNF91, SUB1, CAMKK2, PUS1, GABRD, GTSE1, URB2, ATF5, SMC6, MCMBP, NOC4L, SURF2, AAGAB, GSK3B, XK, MTTP, ARFGAP3, MLH3,
RAB26, PLBD1, HOMER1, CCL20, SLC25A30, H2AC18, VPS51, GRK3, TDG, SLC25A15, EIF2D, DDX31, MAPK8IP2, ONECUT2, KCNQ3, TOR3A, CDH17, IRF2BP1, TASP1, UBE2N, MICAL2, ASGR1, TBCD, PCDHGA3, ZMYM1,
KNOP1, GPR50, NEURL1, NOP2, DSCAM, PRPS1

Decreased expression (204):
SLC13A3, SRP14, FHOD3, EMC2, SPG11, GTF2A2, SLC35E2B, RALB, CLIC4, SPG21, WASHC5, ANKS1B, PNOC, IFI16, ADNP, BAHD1, ACOT13, CDK2, RAP1A, WNK1, HLA-DRB1, BBOX1, TMED10, DUSP11, DPYS,
SH3GLB1, MAB21L4, CPEB1, SOX10, PCBP1, FMO1, STOM, RPS27L, CRYZ, TADA2A, MPC2, WDR91, SLC2A5, LALBA, RGS20, PGM1, GLI3, RPAP1, TMEM258, ZNF106, P2RY10, GFRA4, CNPY2, XPC, FCRL2,
RHOA, PSMB8, SLC1A1, HLA-DRA, ADAMTS3, IKZF3, DCTD, TRIM22, SMC1A, B2M, SERPINB10, PGAP4, SNAP23, DEPTOR, TRAPPC6A, APOBEC3C, PIAS3, ZNF814, ACAA2, SLAMF7, SLC6A16, ST8SIA4, RNPEP, MMADHC, KLK6,
TRPC6, TJP1, RTCA, IK, EEF1B2, RIDA, RPRD1A, LAMTOR5, YWHAQ, SLC9A7, CCNG1, KMO, CNTRL, MRPL18, SETDB1, SLC17A3, CTLA4, BMPR2, TPP2, IARS1, HSD17B4, TCF12, HERC2, UBXN4, ELOVL5,
RNF111, GPR37, MYCN, PDZRN3, SPCS1, NDUFAF1, ATP5PD, GATM, HLA-DOB, SFRP1, CSNK1G1, MCCC2, AQR, ATP6V1C1, GHITM, UFC1, UMOD, CUBN, CFLAR, SLC22A8, PABPC3, FXYD3, PPA2, MDH1, HSPA2,
PTPN7, SMARCC1, BNIP2, ENTREP3, RFPL1S, EYA2, ATP5PB, FMOD, RAB9A, TYRO3, MSRA, HBE1, CERS2, EMC7, PARP4, FRYL, HSPA4, ZNF835, AHNAK, CYP17A1, CCDC198, APOBEC3G, HLA-DPA1, ABCA1, NPR2,
IQGAP1, BECN1, RNF39, SKAP1, PTAFR, PTPN13, NOP10, UGP2, RTL8A, A4GNT, MELK, KLK8, HUWE1, STX16, ADGRG1, NDUFV2, NQO2, TMEM144, GJB5, CADPS, CNOT1, RPL3, HECW1, ENPP2, PIGC,
CYP11B2, ERBIN, APOL6, CAPN3, AUH, PPP2CA, GABRR1, HLA-DQA1, SLC12A1, VPS13B, KCNN2, TP63, SOS1, NDUFB6, RPL10A, NDUFB4, SPDEF, MOXD1, EXOC6B, GPR15, ACTR2, PLCL1, ECH1, CHMP5, MYOF,
ATP6V0E1, C11orf58, ABCG1, POLR2K
